Verapamil_SW 1271
Homo sapiens, Harmonizome dataset Tahoe Therapeutics Tahoe 100M Perturbation Atlas

Verapamil perturbation in SW 1271 cell line (Tahoe Therapeutics)

Set type: drug perturbation
Association: gene-drug perturbation associations by differential expression of gene following drug perturbation
Measurement: gene expression by RNA-seq

Increased expression (100):
GAPDH, NAP1L1, TAF1D, ZNF292, NUP58, WAC, SLC2A3, TOP2A, HSP90AA1, PUM2, ANKRD28, ENO1, DERA, RPS3, NUCKS1, NAMPT, CENPF, GOLGA4, TRIO, CTNNA1, BIRC2, ANLN, RNF145, SETD5, NPM1,
BIRC3, PDE4D, FAM13A, QKI, GBE1, DIAPH3, ABL1, EIF2S2, ATP13A3, PCBP2, SUCO, CKAP5, CDCP1, PTMA, LCORL, STRN3, HELZ, PIKFYVE, AHCTF1, MMP1, RUNX1, P4HA1, CHD1, HJURP, OLA1,
EMSY, YBX3, AXL, TMEM263, BHLHE40, SLMAP, ECT2, PPFIBP1, TXNRD1, WDFY2, SNX14, STAT1, SET, EEF2, AP2B1, BIRC6, NCKAP1, RPLP2, TPX2, KMT2A, NCOA6, SMYD3, PJA2, ILF3, WBP11,
UBE2O, SGO2, TPR, RB1CC1, UBE2G1, H1-0, USP3, RPS2, PRR11, ARRDC3, RPL35, RACK1, HNRNPH1, KLHL24, ZFR, MAP4K5, GPHN, RLF, AVL9, PDPK1, RNF111, CAPN7, TMEM123, PRC1, WDR45B

Decreased expression (100):
- ZC3HAV1 (zinc finger CCCH-type containing, antiviral 1)
- HMGA2 (high mobility group AT-hook 2)
- N4BP2L2 (NEDD4 binding protein 2 like 2)
- ZSWIM6 (zinc finger SWIM-type containing 6)
- TMSB10 (thymosin beta 10)
- TPT1 (tumor protein, translationally-controlled 1)
- MT2A (metallothionein 2A)
- GOLGB1 (golgin B1)
- RPL35A (ribosomal protein L35a)
- POTEF (POTE ankyrin domain family member F)
- SLC38A2 (solute carrier family 38 member 2)
- PRSS23 (serine protease 23)
- FNDC3A (fibronectin type III domain containing 3A)
- RIGI (RNA sensor RIG-I)
- INTS6 (integrator complex subunit 6)
- PHLDB2 (pleckstrin homology like domain family B member 2)
- SERPINE2 (serpin family E member 2)
- IGF2 (insulin like growth factor 2)
- WSB1 (WD repeat and SOCS box containing 1)
- PODXL (podocalyxin like)
- FTL (ferritin light chain)
- LOC112694756 (uncharaterized LOC112694756)
- B2M (beta-2-microglobulin)
- LRRFIP1 (LRR binding FLII interacting protein 1)
- NUFIP2 (nuclear FMR1 interacting protein 2)
- UBE2E2 (ubiquitin conjugating enzyme E2 E2)
- RPL38 (ribosomal protein L38)
- CD44 (CD44 molecule (IN blood group))
- TIMP1 (TIMP metallopeptidase inhibitor 1)
- VCL (vinculin)
- HLA-B (major histocompatibility complex, class I, B)
- EGR1 (early growth response 1)
- CCND1 (cyclin D1)
- TAOK3 (TAO kinase 3)
- MTHFD1L (methylenetetrahydrofolate dehydrogenase (NADP+ dependent) 1 like)
- ANGPTL4 (angiopoietin like 4)
- TTC17 (tetratricopeptide repeat domain 17)
- PLOD2 (procollagen-lysine,2-oxoglutarate 5-dioxygenase 2)
- FBXO11 (F-box protein 11)
- LMO7 (LIM domain 7)
- DNER (delta/notch like EGF repeat containing)
- PNRC1 (proline rich nuclear receptor coactivator 1)
- HM13 (histocompatibility minor 13)
- BICD1 (BICD cargo adaptor 1)
- RAD51B (RAD51 paralog B)
- PMEPA1 (prostate transmembrane protein, androgen induced 1)
- ISG15 (ISG15 ubiquitin like modifier)
- LDHA (lactate dehydrogenase A)
- CDK13 (cyclin dependent kinase 13)
- CYP20A1 (cytochrome P450 family 20 subfamily A member 1)
- HLA-C (major histocompatibility complex, class I, C)
- RPS29 (ribosomal protein S29)
- SMURF2 (SMAD specific E3 ubiquitin protein ligase 2)
- PCED1B (PC-esterase domain containing 1B)
- MACF1 (microtubule actin crosslinking factor 1)
- IGF2BP2 (insulin like growth factor 2 mRNA binding protein 2)
- DLGAP4 (DLG associated protein 4)
- MAP4K4 (mitogen-activated protein kinase kinase kinase kinase 4)
- MYO9B (myosin IXB)
- MTDH (metadherin)
- EHBP1 (EH domain binding protein 1)
- PURA (purine rich element binding protein A)
- POLR2A (RNA polymerase II subunit A)
- PCNX2 (pecanex 2)
- VDAC1 (voltage dependent anion channel 1)
- OSMR (oncostatin M receptor)
- PRR16 (proline rich 16)
- FNDC3B (fibronectin type III domain containing 3B)
- SOD2 (superoxide dismutase 2)
- RAI14 (retinoic acid induced 14)
- BBX (BBX high mobility group box domain containing)
- SIK3 (SIK family kinase 3)
- RPS27A (ribosomal protein S27a)
- ZBTB20 (zinc finger and BTB domain containing 20)
- EGFR (epidermal growth factor receptor)
- KLF3 (KLF transcription factor 3)
- HDAC9 (histone deacetylase 9)
- RNF213 (ring finger protein 213)
- LPP (LIM domain containing preferred translocation partner in lipoma)
- ARHGEF28 (Rho guanine nucleotide exchange factor 28)
- LAMA5 (laminin subunit alpha 5)
- RAB1A (RAB1A, member RAS oncogene family)
- GSK3B (glycogen synthase kinase 3 beta)
- CCDC88A (coiled-coil and HOOK domain protein 88A)
- PRKCA (protein kinase C alpha)
- SEMA3A (semaphorin 3A)
- NCEH1 (neutral cholesterol ester hydrolase 1)
- TBCA (tubulin folding cofactor A)
- CCNH (cyclin H)
- ARHGAP26 (Rho GTPase activating protein 26)
- CCNY (cyclin Y)
- RPS11 (ribosomal protein S11)
- GPATCH2L (G-patch domain containing 2 like)
- RPS6KA2 (ribosomal protein S6 kinase A2)
- NFAT5 (nuclear factor of activated T cells 5)
- PALM2AKAP2 (PALM2 and AKAP2 fusion)
- FRYL (FRY like transcription coactivator)
- IFIT2 (interferon induced protein with tetratricopeptide repeats 2)
- RERE (arginine-glutamic acid dipeptide repeats)
- ELOF1 (elongation factor 1)
